Gene set: SA-1463838
Species: Homo sapiens
Database: Enrichr library LINCS L1000 Chem Pert Consensus Sigs
Set type: genes differentially expressed after treatment with a drug or compound
Resource: https://maayanlab.cloud/sigcom-lincs/#/Download

Up-regulated or higher (246):
ACAT2 ACO1 ACP5 ACTL6A ADD3 AGR2 AGT AIMP1 ALDH2 ALDH3A1 ALG8 AMACR ANXA3 AOC1 ATP10B AZGP1 B4GALT6 BIK BIRC3 C1QBP CALML4 CAPG CAPN2 CCK CCL5
CCN2 CCNE2 CD2 CD3D CD6 CDH17 CDK4 CDKN2C CEACAM5 CEACAM6 CEP55 CETN2 CHI3L1 CHIT1 CHPT1 CIAO2B CIB1 CKB CKLF CLCA1 CLEC10A CLEC4A CNN1 COG2 COL1A2
CSGALNACT1 CST7 CSTA CTNND1 CTSS CTSW CXCL13 CXCL8 CXCL9 DBF4 DCK DCXR DEFA6 DLGAP5 DNAJC9 DNMT1 DYRK4 E2F2 EEF1AKMT3 EIF1AY ENC1 EPHB2 FABP1 FAM171A1 FCER1G
FCGBP FERMT1 FGL2 FLG FOSB G0S2 GALC GALNT1 GALNT12 GALNT3 GALNT6 GAS6 GATA6 GBP1 GCA GCLC GLIPR1 GLUL GPA33 GPX2 GTPBP8 GZMA HBEGF HLA-DMB HLA-DQA1
HMGB2 HP HPRT1 HSD11B1 HSD11B2 IDH2 IFRD2 IGLL1 IGSF6 IL17RB IL2RG IRF8 ITGA6 ITGAE ITK KCTD12 KCTD5 KIF14 KLK10 KLK11 KLK12 KLK2 KLK3 KLK6 KLRB1
KRT81 LCN2 LCP2 LEFTY1 LGALS2 LGALS3 LGR5 LSM5 LYZ MAD2L1 MCAM MCM6 MGAM MIS12 MLF1 MMP12 MMP3 MMP9 MNAT1 MXRA7 MYB MYCL NAT1 NBL1 NDUFAF4
NEK2 NFATC3 NFE2L3 NKG7 NKX3-1 NMB NOX1 NR2F1 NUDT4 OAT OLFM4 OTULINL P2RX5 P2RY14 PALLD PBK PCK1 PCP4 PDLIM4 PDSS1 PECR PER2 PEX11A PI3 PKP2
PLA2G7 POLE3 PRKCA PRPF39 PRUNE2 PSPH PTGDS PTGER4 PTPRN2 RAD51AP1 RARRES1 RDH11 REG1A REG1B REG3A RNF167 RPA3 RRM2 S100A6 SATB2 SDHAF3 SELENOW SHQ1 SIRT3 SLC12A2
SLC16A1 SLC22A3 SLC38A6 SLC4A4 SLC5A1 SLC7A11 SLCO1B3 SMCO4 SORD SOX9 SPA17 SPINK4 SPOCK2 SRGN SST SSX2IP STEAP1 STK38L SULT1C2 TARP TBL1XR1 TES TEX30 TFDP1 TFF1
TGFBI TIGAR TMC5 TMEM106C TMEM135 TMEM38B TNFRSF14 TPSAB1 TSPAN31 TSPAN8 TST TTC39A TUBGCP3 TYROBP UCHL1 USH1C VIL1 WT1 YEATS4 YWHAH ZWINT

Down-regulated or lower (246):
ACSL1 ADAMTS1 ADM AKR1C2 AKR1C3 APLP2 APOD ASPN ATF4 BACH2 BSG BTBD3 BTG2 CCNG1 CD55 CD59 CDH13 CDK2AP1 CDKN1C CDKN2A CGA CHGB CLEC3B CLU CNR1
COL10A1 COL18A1 COL4A5 COLEC12 CP CPA3 CRABP2 CRIP1 CRIP2 CSRP2 CST1 CXADR CXCL14 DBN1 DCLK1 DCN DCP2 DDIT4 DDX17 DHRS2 DKK4 DLK1 DNAJA3 DSP DST
EDN3 EEF2 EFNA1 EIF2S3 EIF5 EIF5B ELF5 EMC3 ENPP2 EPHA3 EPN2 ERBB2 F13A1 FABP4 FAM3C FBLN1 FBLN2 FBN2 FGB FGF9 FGG FNDC3B FOLR1 G6PD GALNT14
GNAS GPC3 GPC4 GRIA2 GULP1 HDDC2 HEBP2 HECA HEY1 HMOX1 HOOK2 HOXB6 HOXD1 HPGD HSD17B2 IER5 IFIT1 IL6 INA IRAK1 KCNK3 KCNS3 KRT23 KRT7 L1CAM
LAMB1 LAPTM4B LASP1 LDOC1 LMO3 LUM LY6E LYVE1 MAGEA3 MAP7 MAPK6 MCOLN1 MCUR1 MEIS1 MFAP2 MFAP5 MGLL MKNK2 MMP11 MOXD1 MPDZ MSL1 MTCL1 MTUS1 MX1
MX2 MYH10 NCOR2 NFASC NFKB2 NID1 NNMT NOP53 NPIPA1 NPTX2 NPY1R NRCAM NXN OAS2 OBSL1 OLFML3 P4HB PBX1 PCGF2 PCOLCE PDGFC PDGFRA PDIA3 PDIA6 PEG10
PEG3 PELI1 PERP PIEZO2 PIP4K2B PLIN3 PLK2 PLPPR4 PLS3 PLXNC1 PODXL POLR1D PPA1 PPL PRAME PROM1 PRSS8 PTGIS PTP4A1 PTX3 RAD23B RBMS1 REV3L RFTN1 RGL2
RND3 ROBO1 RPL13 RPL36 RRAGC RTL8C RTN2 SCGB2A1 SCGB2A2 SCUBE2 SDC1 SELENOP SEMA4C SEMA5A SERPINA5 SETD5 SEZ6L2 SFRP1 SFTPD SHROOM2 SLC16A6 SLC1A1 SLC25A6 SLC26A2 SLC38A2
SLC6A8 SLPI SOWAHC SOX11 SOX4 SPOCK1 SPRY4 SRPX STMN2 STXBP2 SWAP70 TACSTD2 TATDN2 TCEA2 TENT5A TFPI TGFB1 TGFBR3 THBS2 TLE4 TLR4 TNFRSF21 TPD52L1 TREM1 TRPS1
TSPAN6 TUBB2B TWIST1 TXNDC9 TXNIP UBA1 UBXN7 VCAN VTCN1 WIF1 YBX3 ZNF134 ZNF264 ZNF395 ZNF43 ZNF512B ZNF544 ZNF586 ZNF665 ZNF83 ZNF91
